Gene set: Markers Of Facial Motor Nucleus In Pontine Tegmentum PMID22996553
Species: Homo sapiens
Database: Enrichr library HDSigDB Human 2021
Study: PMID:22996553
Set type: gene signatures collected for Huntington's disease research
Resource: https://www.hdinhd.org/

Genes (45):
AHNAK2 ALPK1 ANXA2 ANXA2P2 BAG3 CABP7 CALCA CARD9 CRTAC1 EPHB6 FNDC4 GPNMB HCN1 HSPB6 IDH3G KCNA1 KCNG1 KLK7 LCP1 MCAM MPP3 NEFH NEFL NEFM PAPPA
PCBP3 PCDH12 PHLDA2 PRPH RAB3D RET RHOBTB2 S100A10 SEMA3A SEZ6L SHOX2 SLC10A4 SLC18A3 SLC27A6 SLC30A3 SLIT3 SUSD2 SYNDIG1L TSPAN18 UTS2
